Set: Finasteride_NCI-H596
Species: Homo sapiens
Database: Harmonizome dataset Tahoe Therapeutics Tahoe 100M Perturbation Atlas
Description: Finasteride perturbation in NCI-H596 cell line (Tahoe Therapeutics)
Set type: drug perturbation
Association: gene-drug perturbation associations by differential expression of gene following drug perturbation
Measurement: gene expression by RNA-seq

Increased expression (25):
NDRG1 EGFR GBE1 FNDC3B JMJD1C ITGB1 HERC4 SAMD4A RCOR1 FN1 PDE4D PMEPA1 SBF2 TRIO VIM MKLN1 NPAS2 PALM2AKAP2 HSP90B1 INPP4B DSCAM ZFAND3 KMT2C IMMP2L PTK2

Decreased expression (29):
- GAPDH (glyceraldehyde-3-phosphate dehydrogenase)
- PDE10A (phosphodiesterase 10A)
- DST (dystonin)
- UBC (ubiquitin C)
- PTMA (prothymosin alpha)
- CD55 (CD55 molecule (Cromer blood group))
- RPL23 (ribosomal protein L23)
- LDHA (lactate dehydrogenase A)
- ACTN4 (actinin alpha 4)
- ZNF292 (zinc finger protein 292)
- SMYD3 (SET and MYND domain containing 3)
- PARD3 (par-3 family cell polarity regulator)
- ANXA2 (annexin A2)
- SLC2A3 (solute carrier family 2 member 3)
- RPS3 (ribosomal protein S3)
- NUP58 (nucleoporin 58)
- ASPH (aspartate beta-hydroxylase)
- ZBTB20 (zinc finger and BTB domain containing 20)
- SEMA3A (semaphorin 3A)
- HSP90AA1 (heat shock protein 90 alpha family class A member 1)
- IGFBP5 (insulin like growth factor binding protein 5)
- AGAP1 (ArfGAP with GTPase domain, ankyrin repeat and PH domain 1)
- EFNA5 (ephrin A5)
- ITCH (itchy E3 ubiquitin protein ligase)
- EXT1 (exostosin glycosyltransferase 1)
- GPC6 (glypican 6)
- RTN4 (reticulon 4)
- PGK1 (phosphoglycerate kinase 1)
- ERO1A (endoplasmic reticulum oxidoreductase 1 alpha)
